Organism: Homo sapiens
Source: Enrichr library LINCS L1000 Chem Pert
Set type: genes differentially expressed after treatment with a drug or compound
Resource: https://clue.io/

Up-regulated or higher (150):
- IDS (iduronate 2-sulfatase)
- ZAP70 (zeta chain of T cell receptor associated protein kinase 70)
- HSP90B1 (heat shock protein 90 beta family member 1)
- NDRG1 (N-myc downstream regulated 1)
- CD9 (CD9 molecule)
- REEP5 (receptor accessory protein 5)
- LORICRIN (loricrin cornified envelope precursor protein)
- GPX3 (glutathione peroxidase 3)
- CST3 (cystatin C)
- TRAC (T cell receptor alpha constant)
- LCN2 (lipocalin 2)
- MAN2B1 (mannosidase alpha class 2B member 1)
- SERPINF1 (serpin family F member 1)
- CTSV (cathepsin V)
- TPSAB1 (tryptase alpha/beta 1)
- DHCR24 (24-dehydrocholesterol reductase)
- PMAIP1 (phorbol-12-myristate-13-acetate-induced protein 1)
- ATP6V0E2 (ATPase H+ transporting V0 subunit e2)
- ERBB4 (erb-b2 receptor tyrosine kinase 4)
- SERPINB3 (serpin family B member 3)
- HOPX (HOP homeobox)
- CXCL14 (C-X-C motif chemokine ligand 14)
- ICAM3 (intercellular adhesion molecule 3)
- PRF1 (perforin 1)
- RGS2 (regulator of G protein signaling 2)
- IL7R (interleukin 7 receptor)
- CELF2 (CUGBP Elav-like family member 2)
- SPINK5 (serine peptidase inhibitor Kazal type 5)
- S100A8 (S100 calcium binding protein A8)
- CD59 (CD59 molecule (CD59 blood group))
- RHOA (ras homolog family member A)
- HSPA13 (heat shock protein family A (Hsp70) member 13)
- CD3D (CD3 delta subunit of T-cell receptor complex)
- CCDC88C (coiled-coil and HOOK domain protein 88C)
- NHERF1 (NHERF family PDZ scaffold protein 1)
- CDK5R1 (cyclin dependent kinase 5 regulatory subunit 1)
- GADD45B (growth arrest and DNA damage inducible beta)
- SELENOP (selenoprotein P)
- HMG20B (high mobility group 20B)
- GABRA2 (gamma-aminobutyric acid type A receptor subunit alpha2)
- PLK2 (polo like kinase 2)
- GZMB (granzyme B)
- TPSB2 (tryptase beta 2)
- HBB (hemoglobin subunit beta)
- CXCL13 (C-X-C motif chemokine ligand 13)
- SOD2 (superoxide dismutase 2)
- CXCL8 (C-X-C motif chemokine ligand 8)
- IRF4 (interferon regulatory factor 4)
- TSC22D3 (TSC22 domain family member 3)
- BCL11A (BCL11 transcription factor A)
- ARPP19 (cAMP regulated phosphoprotein 19)
- XCL1 (X-C motif chemokine ligand 1)
- FBLN1 (fibulin 1)
- A2M (alpha-2-macroglobulin)
- CD52 (CD52 molecule)
- EGR1 (early growth response 1)
- SERPINB7 (serpin family B member 7)
- CRYM (crystallin mu)
- TRBC1 (T cell receptor beta constant 1)
- NEFH (neurofilament heavy chain)
- PLTP (phospholipid transfer protein)
- SPRR1A (small proline rich protein 1A)
- CXCL1 (C-X-C motif chemokine ligand 1)
- ARAP2 (ArfGAP with RhoGAP domain, ankyrin repeat and PH domain 2)
- AUTS2 (activator of transcription and developmental regulator AUTS2)
- GUK1 (guanylate kinase 1)
- CD48 (CD48 molecule)
- SLC11A2 (solute carrier family 11 member 2)
- MYO5C (myosin VC)
- IFITM1 (interferon induced transmembrane protein 1)
- FEZ2 (fasciculation and elongation protein zeta 2)
- RASGRP1 (RAS guanyl releasing protein 1)
- EXPH5 (exophilin 5)
- GPC4 (glypican 4)
- AQP3 (aquaporin 3 (Gill blood group))
- ITM2A (integral membrane protein 2A)
- CA12 (carbonic anhydrase 12)
- CCL19 (C-C motif chemokine ligand 19)
- TNC (tenascin C)
- DUSP22 (dual specificity phosphatase 22)
- BCL2A1 (BCL2 related protein A1)
- G0S2 (G0/G1 switch 2)
- GZMA (granzyme A)
- UGCG (UDP-glucose ceramide glucosyltransferase)
- SLC15A2 (solute carrier family 15 member 2)
- SCGB2A2 (secretoglobin family 2A member 2)
- LMO4 (LIM domain only 4)
- PI3 (peptidase inhibitor 3)
- GPC3 (glypican 3)
- PHACTR1 (phosphatase and actin regulator 1)
- RORA (RAR related orphan receptor A)
- LTB (lymphotoxin beta)
- CSRP2 (cysteine and glycine rich protein 2)
- SLC6A8 (solute carrier family 6 member 8)
- XIST (X inactive specific transcript)
- IL1RN (interleukin 1 receptor antagonist)
- RNASET2 (ribonuclease T2)
- ARPP21 (cAMP regulated phosphoprotein 21)
- LEF1 (lymphoid enhancer binding factor 1)
- S100A9 (S100 calcium binding protein A9)
- LAGE3 (L antigen family member 3)
- SPON1 (spondin 1)
- GLS (glutaminase)
- TXNIP (thioredoxin interacting protein)
- CHRDL1 (chordin like 1)
- SFN (stratifin)
- NT5DC2 (5'-nucleotidase domain containing 2)
- MACIR (macrophage immunometabolism regulator)
- CA1 (carbonic anhydrase 1)
- ENO2 (enolase 2)
- PTPRC (protein tyrosine phosphatase receptor type C)
- CD2 (CD2 molecule)
- CCL5 (C-C motif chemokine ligand 5)
- GLUL (glutamate-ammonia ligase)
- ITPRID2 (ITPR interacting domain containing 2)
- GPR88 (G protein-coupled receptor 88)
- LRRC17 (leucine rich repeat containing 17)
- SYNGR3 (synaptogyrin 3)
- JUN (Jun proto-oncogene, AP-1 transcription factor subunit)
- TMEM45A (transmembrane protein 45A)
- SPARCL1 (SPARC like 1)
- ACKR3 (atypical chemokine receptor 3)
- COL4A5 (collagen type IV alpha 5 chain)
- KLF10 (KLF transcription factor 10)
- ANO3 (anoctamin 3)
- ADA (adenosine deaminase)
- PRKCB (protein kinase C beta)
- NEFL (neurofilament light chain)
- NPC2 (NPC intracellular cholesterol transporter 2)
- SELENBP1 (selenium binding protein 1)
- KRT6A (keratin 6A)
- CCL20 (C-C motif chemokine ligand 20)
- SPRR1B (small proline rich protein 1B)
- BHLHE40 (basic helix-loop-helix family member e40)
- SERPINB13 (serpin family B member 13)
- PDZK1IP1 (PDZK1 interacting protein 1)
- IGHM (immunoglobulin heavy constant mu)
- H2BC8 (H2B clustered histone 8)
- TSPAN1 (tetraspanin 1)
- GRB14 (growth factor receptor bound protein 14)
- CD177 (CD177 molecule)
- S100A14 (S100 calcium binding protein A14)
- CYB5A (cytochrome b5 type A)
- ZNF91 (zinc finger protein 91)
- SEPTIN6 (septin 6)
- HBD (hemoglobin subunit delta)
- IKZF1 (IKAROS family zinc finger 1)
- NMT2 (N-myristoyltransferase 2)
- EGR3 (early growth response 3)
- CD164 (CD164 molecule)

Down-regulated or lower (79):
ABCC3, ADD3, ADIRF, ADSL, ALCAM, AOPEP, ARID4B, ASCC3, ATP5PD, BASP1, BAZ1A, BEX1, CARD10, CASP8AP2, CCDC90B, CIRBP, COA3, CXCL12, CYP3A5, DKK1, EIF5A, ELF5, FGFR2, GAS1, GPX2,
ICAM2, IGFBP4, IRS2, JADE2, KRT7, KRT81, LAMB3, LMO2, LXN, MAFF, MCM5, MID1, MRPL12, MSLN, MTHFD2, MYBPC1, NEB, NFU1, NT5E, NUP62, PBX3, PCM1, PCTP, PDLIM5, PNMA2,
POSTN, PSCA, PSMG1, SCAND1, SERPINB9, SGCE, SLC25A13, SLC38A1, SMC4, SPINK1, SRGN, SULF1, TCN1, TERF2, TIMM17B, TIMM9, TIPARP, TM4SF4, TP53, TP53I3, TRIOBP, TSPYL5, TST, USO1, XBP1,
XPO7, ZC3H13, ZDHHC6, ZFPM2

Gene set: LJP005 HS578T 24H-AS-601245-1.11
